Gene set: BRD-K61480498_GR-231_A549_24.0_h_10.0_um
Species: Homo sapiens
Database: Harmonizome dataset LINCS L1000 CMAP Signatures of Differentially Expressed Genes for Small Molecules
Set type: small molecule perturbation
Association: gene-small molecule associations by differential expression of gene following small molecule perturbation
Measurement: gene expression by L1000 assay

Increased expression (97):
SULT1A2, GAS6, IGFBP7, SULF1, THBS3, S100A10, PDCD4, CFH, CES1, IRS2, TMEM255A, 1060P11.3, SYNE3, CCN5, LPIN1, CRIP1, PPL, RASSF2, ZFPM2, ASS1, SYNPO, SSPN, DEPP1, TUFT1, CSRP1,
ERBB2, SIK1, TSC22D3, ACTA2, FKBP5, CFD, EFEMP1, BIK, ACTG2, PIK3R1, FHOD3, C3, PIK3IP1, GATA6, OBSL1, FEZ1, MICAL2, COL11A1, LTBP2, KLF9, SERPINB1, OPTN, IFI27, ABHD4, GOLGA8B,
ITGBL1, CAPN2, KRT15, SERPINE1, AOX1, TSKU, GSN, PRTN3, RGS16, MFAP5, F13A1, IRF9, MT1X, TRIM22, TMT1A, AHNAK, SERPING1, SLC35F2, GABARAPL1, DNAJB1, GAB2, MTMR11, PER1, GADD45B, RGS13,
MTSS1, AZU1, VAT1, SFRP4, ZBTB16, GLUL, HLA-E, FILIP1L, GOLGA8A, PKP2, SULT1A1, VNN1, SMARCA2, DUSP1, DKK3, TXNIP, IFITM1, MSLN, COL8A2, MXI1, AKAP12, TPM2

Decreased expression (139):
- MCAM (melanoma cell adhesion molecule)
- TSPAN7 (tetraspanin 7)
- KRT10 (keratin 10)
- PXMP2 (peroxisomal membrane protein 2)
- RAP1GAP (RAP1 GTPase activating protein)
- UBQLN2 (ubiquilin 2)
- SEPTIN10 (septin 10)
- CSRP2 (cysteine and glycine rich protein 2)
- ENO1 (enolase 1)
- EDNRB (endothelin receptor type B)
- CXCL12 (C-X-C motif chemokine ligand 12)
- MCM10 (minichromosome maintenance 10 replication initiation factor)
- TOP2A (DNA topoisomerase II alpha)
- SPRY2 (sprouty RTK signaling antagonist 2)
- EIF4E (eukaryotic translation initiation factor 4E)
- ID3 (inhibitor of DNA binding 3)
- SKP2 (S-phase kinase associated protein 2)
- RFC5 (replication factor C subunit 5)
- EFHD2 (EF-hand domain family member D2)
- PLK1 (polo like kinase 1)
- PRR7 (proline rich 7, synaptic)
- DUSP4 (dual specificity phosphatase 4)
- CXCL14 (C-X-C motif chemokine ligand 14)
- MAD2L1 (mitotic arrest deficient 2 like 1)
- FABP5 (fatty acid binding protein 5)
- KIF20A (kinesin family member 20A)
- ZFP36L1 (ZFP36 like 1 zinc finger CCCH-type)
- NUDT1 (nudix hydrolase 1)
- SUV39H1 (SUV39H1 histone lysine methyltransferase)
- CXCL8 (C-X-C motif chemokine ligand 8)
- SPON1 (spondin 1)
- PNP (purine nucleoside phosphorylase)
- SNRPG (small nuclear ribonucleoprotein polypeptide G)
- PSMD10 (proteasome 26S subunit, non-ATPase 10)
- PGK1 (phosphoglycerate kinase 1)
- BIRC5 (baculoviral IAP repeat containing 5)
- CIT (citron rho-interacting serine/threonine kinase)
- BTBD3 (BTB domain containing 3)
- TFF3 (trefoil factor 3)
- RPA3 (replication protein A3)
- IMPA2 (inositol monophosphatase 2)
- IER3 (immediate early response 3)
- CA2 (carbonic anhydrase 2)
- RPL39L (ribosomal protein L39 like)
- GDF15 (growth differentiation factor 15)
- CDC42 (cell division cycle 42)
- LIG1 (DNA ligase 1)
- DBF4 (DBF4-CDC7 kinase regulatory subunit)
- ALDH1A2 (aldehyde dehydrogenase 1 family member A2)
- FOSL1 (FOS like 1, AP-1 transcription factor subunit)
- CCNA2 (cyclin A2)
- PBK (PDZ binding kinase)
- NPY1R (neuropeptide Y receptor Y1)
- MREG (melanoregulin)
- SDC2 (syndecan 2)
- SOWAHC (sosondowah ankyrin repeat domain family member C)
- HMG20B (high mobility group 20B)
- KIF14 (kinesin family member 14)
- EZH2 (enhancer of zeste 2 polycomb repressive complex 2 subunit)
- MELK (maternal embryonic leucine zipper kinase)
- TUBB2A (tubulin beta 2A class IIa)
- BRCA1 (BRCA1 DNA repair associated)
- LPAR1 (lysophosphatidic acid receptor 1)
- NME4 (NME/NM23 nucleoside diphosphate kinase 4)
- S100A1 (S100 calcium binding protein A1)
- SEMA3A (semaphorin 3A)
- EXO1 (exonuclease 1)
- ASF1B (anti-silencing function 1B histone chaperone)
- CLIC4 (CLIC family member 4)
- PLPBP (pyridoxal phosphate binding protein)
- PRPS1 (phosphoribosyl pyrophosphate synthetase 1)
- EBP (EBP cholestenol delta-isomerase)
- CDK1 (cyclin dependent kinase 1)
- VRK1 (VRK serine/threonine kinase 1)
- SHCBP1 (SHC binding and spindle associated 1)
- CDKN3 (cyclin dependent kinase inhibitor 3)
- PHGDH (phosphoglycerate dehydrogenase)
- SRSF3 (serine and arginine rich splicing factor 3)
- RFC3 (replication factor C subunit 3)
- H4C3 (H4 clustered histone 3)
- DTL (denticleless E3 ubiquitin protein ligase adapter)
- TIMELESS (timeless circadian regulator)
- ID2 (inhibitor of DNA binding 2)
- PYCR1 (pyrroline-5-carboxylate reductase 1)
- POLE2 (DNA polymerase epsilon 2, accessory subunit)
- LSM7 (LSM7 homolog, U6 small nuclear RNA and mRNA degradation associated)
- CENPA (centromere protein A)
- PGAM1 (phosphoglycerate mutase 1)
- FEN1 (flap structure-specific endonuclease 1)
- DCK (deoxycytidine kinase)
- OLFM1 (olfactomedin 1)
- LSM4 (LSM4 homolog, U6 small nuclear RNA and mRNA degradation associated)
- CD320 (CD320 molecule)
- MRPL42 (mitochondrial ribosomal protein L42)
- SLIRP (SRA stem-loop interacting RNA binding protein)
- NCAPH (non-SMC condensin I complex subunit H)
- CDC6 (cell division cycle 6)
- RFC2 (replication factor C subunit 2)
- SST (somatostatin)
- ITGAE (integrin subunit alpha E)
- EIF4EBP1 (eukaryotic translation initiation factor 4E binding protein 1)
- CENPN (centromere protein N)
- TNFRSF11B (TNF receptor superfamily member 11b)
- NPY (neuropeptide Y)
- SFRP1 (secreted frizzled related protein 1)
- FGF13 (fibroblast growth factor 13)
- PCP4 (Purkinje cell protein 4)
- DLC1 (DLC1 Rho GTPase activating protein)
- ID1 (inhibitor of DNA binding 1)
- ORC6 (origin recognition complex subunit 6)
- PHLDA1 (pleckstrin homology like domain family A member 1)
- DLGAP5 (DLG associated protein 5)
- KIF18B (kinesin family member 18B)
- PCSK1 (proprotein convertase subtilisin/kexin type 1)
- ENPP2 (ectonucleotide pyrophosphatase/phosphodiesterase 2)
- ESR1 (estrogen receptor 1)
- TUBG1 (tubulin gamma 1)
- FANCL (FA complementation group L)
- NTS (neurotensin)
- WWTR1 (WW domain containing transcription regulator 1)
- NETO2 (neuropilin and tolloid like 2)
- GINS2 (GINS complex subunit 2)
- PPIF (peptidylprolyl isomerase F)
- GINS1 (GINS complex subunit 1)
- CMC2 (C-X9-C motif containing 2)
- CKS2 (CDC28 protein kinase regulatory subunit 2)
- MFSD12 (major facilitator superfamily domain containing 12)
- CD24 (CD24 molecule)
- SPRR1A (small proline rich protein 1A)
- TESC (tescalcin)
- GTSE1 (G2 and S-phase expressed 1)
- AKAP7 (A-kinase anchoring protein 7)
- POLR3K (RNA polymerase III subunit K)
- CKS1B (CDC28 protein kinase regulatory subunit 1B)
- AURKA (aurora kinase A)
- TPBG (trophoblast glycoprotein)
- LSM1 (LSM1 homolog, mRNA degradation associated)
- STRA13
- SPP1 (secreted phosphoprotein 1)
